Organism: Homo sapiens
Source: Harmonizome dataset Sci-Plex Drug Perturbation Signatures
Set type: drug perturbation
Association: gene-drug perturbation associations by differential expression of gene following drug perturbation
Measurement: gene expression by RNA-seq

Increased expression (500):
IGFBP5, EMP2, SLC39A6, ESR1, PACS1, INPP4B, SULF2, ABHD2, PATJ, VMP1, PARD6B, FLNB, GATA3, ELOF1, JARID2, CTSD, SCUBE2, MALRD1, LARGE1, RPL37A, UGDH, LARP1, MSI2, TRIM37, AHCYL2,
MYOF, UBE2H, PPM1D, TPM4, CNKSR3, KDM5B, CDV3, FREM2, GPRC5A, DNMBP, TNRC18, APPBP2, PLCB1, IGF1R, TANC2, YWHAZ, STC2, ZKSCAN1, RPS17, RAD51B, CLTC, WWP1, ANK3, UBE4A, GOLGB1,
MYH9, TSC22D2, SPTSSB, SRGAP1, JAK1, NEDD9, TRIM33, AOPEP, EEIG1, TMED10, ELAPOR1, ANO10, SMURF1, ARIH1, MARK3, XBP1, ZSWIM6, SMIM14, SESTD1, CHD9, GRHL2, ZMYND8, C14orf132, NRCAM, NOTCH3,
BMPR2, BRWD1, VAV2, PPFIA1, FZR1, CACNG4, ARID2, THBS1, SLC25A25, SFXN2, RALGAPA2, LURAP1L, PXDN, MACF1, NBEA, MGAT5, MAGI3, TAOK3, FLNA, DSPP, CALCR, ELP2, MYO9A, SGCG, NAV1,
SERPINA3, SMAD3, MAML3, CAPZB, PAFAH1B1, AHNAK, CCDC47, GNGT1, DYM, KAT6B, ATP2B4, SAMD12, ALCAM, SPOPL, MBOAT7, SNX29, LGALS3, PRKCH, CTBP2, ETFA, GNA14, SPG11, PERP, METTL16, CDPF1,
PBX3, HNRNPU, ITPRID2, NXNL2, COG5, MAGT1, PDCD7, RPLP1, CALR, MLPH, KCND3, MYO16, PDS5B, AFF1, EIF3A, LRP10, LRBA, TMEM87B, FXYD3, TRAPPC12, ELF2, RBM33, GLCCI1, ADGRA3, RAB11FIP1,
ARFGEF3, SLC38A2, FHIP1A, PLCXD3, ZZEF1, DNAJC15, JUP, REV3L, UBL4A, CLSTN1, CMTM4, RFX3, LGALS12, PDZD8, AREG, MARCHF1, FBXW7, LRRFIP2, RPL13A, WWTR1, SBNO1, SPDEF, RPL39, RNASE12, EZR,
PLXDC2, EMCN, SNED1, SCD, GFRA1, HDAC8, MYO1E, SNX27, RPL38, CASZ1, MRTFB, ITGAV, DSTN, PRKCE, EPB41L5, OSBPL1A, AKAP10, CNNM4, SSR2, COX5B, HYOU1, NPLOC4, FASN, SEPTIN9, ESYT1,
CTNNA3, MAPK1IP1L, SUSD6, DAND5, ITM2B, FHIT, CHKA, PTPRF, ABI1, MFSD11, SHISA5, UBXN4, RBM25, METTL15, EPS15, PPP6C, ARHGAP32, WASL, MICU2, DMAC2L, TSPAN12, FUT8, RHOC, PPP1R13B, CCND3,
CERT1, ABCC5, DOCK6, DSCAM, ZHX3, RPS27, UGCG, UQCRH, KDM6A, MECOM, KRT18, CST3, UBR1, HM13, MED12, CAB39, PROC, HOOK2, TUBA1B, NBEAL1, CDK19, ELOVL2, SRPK2, CAP1, EEF1A2,
SINHCAF, LDLRAD4, TBC1D9, ZFHX3, BLTP2, MYL12B, ADCY1, IRS1, EPCAM, RAB29, SLC38A10, GOLGA8B, VSIG10, GTF2A1, DOCK5, BCKDHB, GPBP1, WDR37, RBM14-RBM4, NEMF, GNAS, MACROD2, LMF1, UBN1, TNKS2,
ARHGAP12, TEAD1, RGS6, ACTR2, EIF5B, SH3GLB2, ZNF331, CNPY2, RPL29, GRN, ST6GALNAC2, MBTD1, RPS9, ATL2, RABEP1, ADIPOR2, CERS6, PRKAR1B, QPCTL, DYNC1H1, EIF3H, CLDN4, SNX14, TPD52L1, HIF1A,
PSMD6, RPS29, AMBRA1, KDM4C, RERE, PARD3B, HLA-E, TOB1, SCARB1, POC1B, DCPH1, HECTD1, RPL12, MAVS, ACTN4, NPDC1, SCAF11, RHPN2, ITPR2, DET1, PER2, PSMD11, RNF150, USP15, CLDN7,
BICDL1, ACTN1, IRF2BPL, USP34, GINM1, INHBA, FAM91A1, ZNF721, TBC1D12, SUMO2, MBD5, JAK2, OSBPL2, H2AC6, RPL23, GNPNAT1, GLRA3, FAM107B, SNX24, SSBP3, SLC35F5, VDAC2, USP3, HRNR, USP42,
TMEM132A, DUSP16, MLLT10, EAPP, KRABD5, CYB561, ERBIN, OCLN, GREB1L, TRIO, RINT1, ABCA5, MAP3K21, CERCAM, ZNF75D, NRF1, PEX13, HSBP1, HS3ST5, TAB2, ECPAS, HELZ, SET, RPL18A, RORA,
AEBP2, SEC23IP, UBE2E3, KHDC4, LUC7L, OSGEP, RAB10, MCL1, CCDC186, ATRNL1, NIPAL1, C1orf21, AGR3, ZDHHC7, MYBL1, NECTIN2, CBR4, PLOD2, TOGARAM1, ATP13A1, WDR41, SSH1, CBFA2T2, N4BP3, TAPBP,
PKN1, CAND1, MLH3, DNAJC27, UBA2, PPP1R12B, AP1G1, GAPVD1, TMEM64, SLC44A2, PARP4, PLOD1, DDX39B, ZCCHC7, ATP11A, FTH1, BCAP31, CCNL1, SPSB1, ZNRF2, GNB1, QRICH1, ZDHHC21, BCL2L13, KIDINS220,
DNMT3A, ZNF644, TUFT1, SLC4A7, SPTBN2, INTS3, CTNNA1, SIPA1L3, LRCH1, SLC25A24, KRT80, ZMYM2, MAST4, MAP2K5, APTX, BUD23, SLCO3A1, SSBP1, TMEM165, PRR14L, PSMD4, ERCC6L2, PPP2CB, XRN2, PKP4,
AZIN1, NPAS2, AHCYL1, PDE6D, MREG, EHMT2, LNX2, LPCAT1, WDR33, SDC4, CD151, SEZ6L2, ARPC4-TTLL3, DCTN1, ABL2, UQCRC1, SPNS1, DIP2B, RPP38, TBC1D22A, GPBP1L1, PAPSS1, HOMER1, TIMP1, DOCK7,
HERC1, LARP4, SMURF2, ARHGAP18, HSPD1, DYRK1A, PRDM10, LINS1, ADGRL1, TBC1D15, ST3GAL2, MYDGF, TCTN3, NRIP1, CMYA5, COXFA4, CTSH, GTF2IRD1, EXOC6, SYMPK, DERL1, SNX2, ENTREP1, ZFC3H1, KAT6A

Decreased expression (500):
BRIP1 GAPDH BCAS3 TFF1 MED13L ERBB4 BMP7 CUX1 APBB2 H3-3B USP32 GSE1 IFI6 GLG1 CTNND2 SYTL2 MRPL13 RPS6 AGR2 NPAS3 NCAM2 RPRD2 YWHAE NUCKS1 PUS7
IQGAP1 NAALADL2 PRR11 WWOX IFITM3 ACTG1 PPIB SLC7A2 COL4A5 AK1 SDK1 SACK1B TENM3 BIRC6 GPC6 NSMCE2 KYNU ENOSF1 NIPBL BCAS1 SFPQ EPHA4 SYNE2 PRKDC EZH2
RNF216 KDM2A TRAPPC9 EVL CBX5 RNGTT PRKCA CD81 CHD6 GNAQ SCAPER AFF4 SPPL2A HIPK2 DNAJC1 RACK1 CRK PMEPA1 EEF2 MED13 SKA2 GOLGA4 TUBB ASCC3 TMEM178B
FOXK2 LPP ADCY9 SMC4 PPM1G PFN1 CEP350 PSEN1 PITPNC1 KDELR2 AVL9 HSP90AA1 POTEF ANKRD11 CHLSN CADPS2 AGAP1 OGA HNRNPA2B1 PAPSS2 SHANK2 MYO10 TRIM27 MSH3 BRCA1
SRRM1 QSER1 VTI1A PPP1CA NFATC2IP EXT1 ST8SIA4 MGMT ATXN2 RMND1 UBB AKAP9 TOP1 OSBPL10 TXN2 SRGAP2 MRFAP1 IQANK1 UBE2E2 AP3B1 DNPEP NCKAP5 RPS6KB1 EEIG2 RPL36A
ILF3 ZNRF3 SETX CCT7 FBXL18 SPINT2 TFDP2 DHX9 CENPE SPPL3 SVIL RSF1 FRS2 ERC1 NPNT NPC2 EPN2 COX8A CENPP PTPN14 EIF2AK2 PGR ZNF292 PREX1 SRBD1
DNAJC5 ATAD2 PRPF3 PCED1B RPL35 S100A11 PLEKHA5 ARL15 THADA KIF4A REPS1 FANCI HOMER2 FAF1 RPS14 TLK1 PUM1 MAP4K5 BDP1 ADAM17 ACBD6 RPL7 TTLL10 EHBP1 TAF3
XRCC5 MAST2 ASCC2 GULP1 RPL7A HUWE1 LONP2 POLR2A NBAS HDGFL3 MTSS1 CMIP TLN2 NCOR2 P4HB GPHRA BRK1 SMG6 PTPN2 COPE DCAF7 ODF2 MYO5A GABPB1 KHDRBS1
USP14 SPTAN1 SRRM2 PTMA MCM7 E2F3 MKLN1 PCCA CSDE1 MPG REST MTR RUNX1 HAX1 CA12 ADRM1 TATDN1 PTK2 BLVRB GBE1 SMARCA4 GNPDA1 BTBD7 BMPR1A TPR
FNBP4 PPP1R21 NCOA3 HEATR6 COBLL1 CHURC1 APOLD1 AKAP13 MIPEP NR2C2 TRIQK RPL35A CNOT6 EDF1 UBE2Z PRC1 RPSA NHERF1 KIF20B TLE1 TSEN2 NALF1 CCDC170 RC3H2 RBM15
SSBP2 UNK IBTK CALM2 KDM3B NR6A1 UBE2M DCTN5 HNRNPUL1 TMTC2 PPP1R9A MCM4 PARD3 NACA TAF1 IMMP2L KIAA0586 MAP3K20 STK39 MUSK RBFOX2 ANKS1B HIBADH CDC42BPA EP400
ENO1 NUP210 U2SURP MGA SMARCA2 FOXA1 XPO1 KMT2C PRPF8 RAB3GAP2 RPLP2 SON AGO3 PCNA SUSD4 CDK13 TRA2B HNRNPD RAD18 PALS1 RPS19 TRANK1 LOC112694756 ARHGAP11B TMPO
MKI67 XPO6 INTS2 RPS4X KNOP1 THRAP3 AHI1 FOXK1 MYO1B MTDH ANKIB1 TMEM120B PNISR TRMT112 ITFG1 ANP32B IFI27 EP300 TNPO1 WSB1 MCMBP NME1 C21orf58 HDGF MCU
FUT9 CNOT4 PCNT FNDC3B LY6E TAF7 ILRUN PPP1R10 PAICS PDZRN3 DPP8 KDM2B DGKH LSG1 MAP4K3 USP47 ARID1B KMT5B RPL31 ERC2 SZRD1 CPLANE1 FUBP1 PHC3 PRKD1
TCFL5 BMPR1B TTC3 SAPCD2 MOCOS VRK3 PPP2R5C PCDH9 ASH1L ATP5MJ GEMIN5 GREB1 ATP5F1B DMXL2 EVI5 CASK TMEM51 ARHGAP26 ARHGAP35 AGO2 UBE2D2 HNRNPC MYCBP2 PEBP1 SMCHD1
HNRNPF ATG7 AMZ1 ZBTB7A WWC1 MAPK14 LRP8 AP3D1 COPZ1 SEC11A R3HDM1 MRTFA RNASE3 SEPHS2 TCERG1 PSMC3 ZSWIM5 MYO6 MTHFD1 MROH1 EIF2S1 PRICKLE2 PSMB4 DPEP2 ADAR
PRPF40A TOMM20 PDPR PRDM2 CEP192 LAPTM4A SHISA9 FAM168B HSP90AB1 BAZ1B HNRNPAB LIMD1 ABHD3 PRIM2 MARVELD2 LAMA5 RAD21 STK10 RAB7A CUEDC1 ZNF385B RAB1A KIF2A IPO9 SLC1A5
RNASE1 GATAD2B APRT WAPL INTS6 COX7A2 ABLIM1 DSTYK GAS2L3 FBXO11 POLR3C PARK7 SMYD3 TMEM184C RAB6A PARP14 GPD1L ZNF91 RREB1 RAB11FIP3 TRAM2 NCAPD2 PTGES3 FOXN3 IPO4
NOVA1 NSD3 CARMIL1 ATF4 SNRNP200 ZCCHC10 EXOSC1 BLTP3A NUDT3 ABI2 ACACA SNX6 NOS1AP PI4KB VPS8 SCMH1 ATP8A2 PFKL AATF CBX3 ZFR ESRP1 PELP1 BRCA2 DNAJC11
RCOR1 TMOD3 KANSL2 GPR160 ADCY8 DUT DHX15 TM9SF3 GCFC2 RBPMS DGCR8 NUP153 ANKMY1 CEP83 WDR27 FRMD4A TBK1 NANS PCNX4 LONRF2 MBTPS1 RHBDD1 H1-10 YEATS2 TASOR2

Gene set: MCF7_GSK J1_10µM_24h
GSK J1 10µM perturbation in MCF7 cell line at 24h timepoint (Sci-Plex)
